Organism: Homo sapiens
Source: Harmonizome dataset LINCS L1000 CMAP Signatures of Differentially Expressed Genes for Small Molecules
Set type: small molecule perturbation
Association: gene-small molecule associations by differential expression of gene following small molecule perturbation
Measurement: gene expression by L1000 assay

Increased expression (192):
BNIP3L, ZKSCAN1, DOK5, SCPEP1, RARRES1, MME, ADIRF, ANXA4, BBS1, H2AC6, MAP3K8, C1RL, VDAC1, SYF2, PIK3IP1, PBLD, SHFL, GSN, MXI1, PLAAT4, HLA-E, ORAI3, CPD, MAGED2, PSAP,
SERPINB1, HLA-F, N4BP2L1, C14orf132, CAP2, FLRT3, SESN1, ALDOB, KLHL24, CFI, F13A1, GCC2, TTC39A, HLA-DQA1, MINDY1, PROM1, SLC67A1, PDZK1, SAT1, MKRN1, VPS13C, UCP2, CLIC5, WDR19, RFX5,
SCGB2A1, KDM3A, EFNA1, OPTN, OAS1, PBX1, QPRT, S100A8, YPEL5, KLF5, MVP, PINK1, BAZ2B, HBP1, AMACR, RHOQ, TMT1A, CITED2, ABCG1, SELENBP1, GABARAPL2, CTBS, ACKR3, DEFB1, RAB9A,
IFIT3, FOXO4, CFB, TRIM22, GSDMB, IRF9, SLC1A1, TMPRSS3, GRAMD2B, UBQLN2, WFDC2, HERC6, N4BP2L2, PRSS8, CDH17, MAF, BEX1, KRT14, DECR1, NUPR1, TSC22D3, IFI44L, GOLPH3L, PROS1, KRT7,
PIK3C2B, ASAH1, ADH1B, TTC3, ALDH5A1, ISG15, PHYH, BCL6, WDR45, ABAT, RBKS, PBXIP1, ST6GALNAC2, ERBB3, SNX2, TOB1, CD24, DNAJB2, MTSS1, SERPINA1, RSRP1, ARMCX3, IFI27, SULT1A1, FGFR2,
CBLB, SLPI, LCN2, TNFSF10, BEX4, IGBP1, FBN2, PCK1, ABCA1, CTSS, STAT6, PRR15L, ERBB2, PSMB8, DAB2, BASP1, ZC2HC1A, TPP1, SH3BGRL, CCNG2, H2BC5, ADD3, SLC3A1, ARL6IP5, LAMP2,
CALCOCO1, DDX60, HMOX1, ANK3, TXNIP, 1060P11.3, IFIT1, GABARAPL1, TMC5, UBE2L6, ASS1, GOLGA8A, CAT, CDKN1C, NNMT, IFI44, CCPG1, KRT20, ADH1C, TSPAN31, ATP9A, TOX, PDZK1IP1, SULT1C2, ARMCX1,
SPINK1, IFI6, BST2, SULF1, AKR1C3, ZNF277, SOX4, CREBL2, PDCD4, SLC35E2B, REG1A, VPS13B, IFIH1, PIN4, NEBL, GPR137B, PNRC1

Decreased expression (173):
ABCE1, AEBP1, AGPAT5, ALDH1A3, AMD1, ANP32E, ASF1B, ASPM, ATAD2, AURKA, AURKB, BIRC5, BOP1, BUB1, BYSL, C1QBP, CCDC86, CCNA2, CCNB1, CCNF, CDC20, CDC25A, CDC42, CDC45, CDC6,
CDCA4, CDCA8, CDK1, CENPA, CENPN, CENPU, CEP55, CHEK1, CHEK2, CIT, CKS1B, CKS2, COCH, COL1A1, COL1A2, COL6A1, CSE1L, CTPS1, DBF4, DDX10, DDX21, DKC1, DKK1, DLGAP5, DNAJC9,
DPH2, DTL, DUSP6, EIF1AX, EIF5A, ELOVL6, ETV5, EXO1, EZH2, FABP5, FAM216A, FANCI, FEN1, FOSL1, FOXM1, FST, GAL, GEMIN4, GINS1, GINS2, GINS3, GRWD1, GTPBP4, H2AX, HBEGF,
HPRT1, IER3, IFRD2, KIF18B, KRT13, LMNB2, LOXL1, LRRC59, MAD2L1, MCM10, MCM2, MCM3, MCM4, MCM5, MCM6, MCM7, MELK, MIS18A, MKI67, MMP9, MRTO4, MTCL1, MYBL2, MYC, NAT10,
NCAPG, NCAPG2, NDC1, NME1, NOLC1, NOP16, NOP56, NPM3, NUP205, ODC1, OIP5, PAICS, PBK, PFAS, PHLDA1, PHLDA2, PLK1, PLK4, PNO1, PNP, POLE2, POLE3, POLR1G, POLR3G, POLR3K,
PPAT, PPRC1, PRC1, PRIM1, PRMT1, PTGS2, PYCR1, RAD51, RANBP1, RCC1, RFC2, RFC3, RFC4, RFC5, RRM2, RRP15, RRS1, RUVBL1, SEH1L, SFRP1, SHCBP1, SKP2, SMC2, SPC25, SPTSSA,
SRM, SRSF7, STEAP1, SUV39H1, TACC3, TCL1A, TIPIN, TMPO, TNFRSF21, TOP2A, TPX2, TRIP13, TTK, TUBB2A, TYMS, UBE2C, UBE2S, UCHL1, UCK2, VRK1, WDR12, YKT6, ZWINT

Gene list: BRD-K95435023_PHA-665752_HT29_24_h_0.04_um
